Berbamine (dihydrochloride)_SW 900
Homo sapiens, Harmonizome dataset Tahoe Therapeutics Tahoe 100M Perturbation Atlas

Berbamine (dihydrochloride) perturbation in SW 900 cell line (Tahoe Therapeutics)

Set type: drug perturbation
Association: gene-drug perturbation associations by differential expression of gene following drug perturbation
Measurement: gene expression by RNA-seq

Increased expression (100):
- CXCL8 (C-X-C motif chemokine ligand 8)
- RBPJ (recombination signal binding protein for immunoglobulin kappa J region)
- GBE1 (1,4-alpha-glucan branching enzyme 1)
- CD109 (CD109 molecule)
- FLNA (filamin A)
- PDIA3 (protein disulfide isomerase family A member 3)
- UBR5 (ubiquitin protein ligase E3 component n-recognin 5)
- ERO1A (endoplasmic reticulum oxidoreductase 1 alpha)
- HUWE1 (HECT, UBA and WWE domain containing E3 ubiquitin protein ligase 1)
- SEC23A (SEC23 homolog A, COPII component)
- HMGB3 (high mobility group box 3)
- HILPDA (hypoxia inducible lipid droplet associated)
- WDFY1 (WD repeat and FYVE domain containing 1)
- LOC112694756 (uncharaterized LOC112694756)
- EIF4H (eukaryotic translation initiation factor 4H)
- SPTBN1 (spectrin beta, non-erythrocytic 1)
- BIRC6 (baculoviral IAP repeat containing 6)
- SF3B1 (splicing factor 3b subunit 1)
- RNF145 (ring finger protein 145)
- SOD2 (superoxide dismutase 2)
- PLEC (plectin)
- MIS18BP1 (MIS18 binding protein 1)
- UBA6 (ubiquitin like modifier activating enzyme 6)
- AFDN (afadin, adherens junction formation factor)
- SRP54 (signal recognition particle 54)
- XPO1 (exportin 1)
- WDR26 (WD repeat domain 26)
- SMOX (spermine oxidase)
- AHR (aryl hydrocarbon receptor)
- WDR45B (WD repeat domain 45B)
- HYCC1 (hyccin PI4KA lipid kinase complex subunit 1)
- HELZ (helicase with zinc finger)
- AP2B1 (adaptor related protein complex 2 subunit beta 1)
- SEC31A (SEC31 homolog A, COPII component)
- KMT2E (lysine methyltransferase 2E (inactive))
- RPL3 (ribosomal protein L3)
- MARK3 (microtubule affinity regulating kinase 3)
- EPS8 (EGFR pathway substrate 8, signaling adaptor)
- NUP58 (nucleoporin 58)
- DNAJC3 (DnaJ heat shock protein family (Hsp40) member C3)
- HNRNPU (heterogeneous nuclear ribonucleoprotein U)
- PPP1R15B (protein phosphatase 1 regulatory subunit 15B)
- SIRT1 (sirtuin 1)
- YTHDF3 (YTH N6-methyladenosine RNA binding protein F3)
- CLTC (clathrin heavy chain)
- RAB1A (RAB1A, member RAS oncogene family)
- FXR1 (FMR1 autosomal homolog 1)
- HLA-C (major histocompatibility complex, class I, C)
- GFPT1 (glutamine--fructose-6-phosphate transaminase 1)
- DDIT4 (DNA damage inducible transcript 4)
- SEC24C (SEC24 homolog C, COPII component)
- RPRD2 (regulation of nuclear pre-mRNA domain containing 2)
- TBC1D22A (TBC1 domain family member 22A)
- NEK7 (NIMA related kinase 7)
- IRAK3 (interleukin 1 receptor associated kinase 3)
- FHIP1A (FHF complex subunit HOOK interacting protein 1A)
- RPS2 (ribosomal protein S2)
- ZNRF1 (zinc and ring finger 1)
- CDC73 (cell division cycle 73)
- EIF2AK3 (eukaryotic translation initiation factor 2 alpha kinase 3)
- ARRDC3 (arrestin domain containing 3)
- MLEC (malectin)
- MARCHF7 (membrane associated ring-CH-type finger 7)
- HIVEP2 (HIVEP zinc finger 2)
- RAB6A (RAB6A, member RAS oncogene family)
- BNIP3L (BCL2 interacting protein 3 like)
- TFG (trafficking from ER to golgi regulator)
- KDM3B (lysine demethylase 3B)
- CALR (calreticulin)
- PPP2R2A (protein phosphatase 2 regulatory subunit Balpha)
- GDNF (glial cell derived neurotrophic factor)
- NDEL1 (nudE neurodevelopment protein 1 like 1)
- HSPA5 (heat shock protein family A (Hsp70) member 5)
- ARL6IP1 (ARL6 interacting reticulophagy regulator 1)
- TNFAIP2 (TNF alpha induced protein 2)
- TRA2A (transformer 2 alpha homolog)
- DHX15 (DEAH-box helicase 15)
- ADD3 (adducin 3)
- SLAIN2 (SLAIN family member 2)
- RNMT (RNA guanine-7 methyltransferase)
- FAT1 (FAT atypical cadherin 1)
- CRIM1 (cysteine rich transmembrane BMP regulator 1)
- ATXN2L (ataxin 2 like)
- TRPC4AP (transient receptor potential cation channel subfamily C member 4 associated protein)
- GATAD2B (GATA zinc finger domain containing 2B)
- GOLT1B (golgi transport 1B)
- TENT2 (terminal nucleotidyltransferase 2)
- RSRP1 (arginine and serine rich protein 1)
- HNRNPA2B1 (heterogeneous nuclear ribonucleoprotein A2/B1)
- SURF4 (surfeit 4)
- PRRC1 (proline rich coiled-coil 1)
- MAP4K3 (mitogen-activated protein kinase kinase kinase kinase 3)
- ACADVL (acyl-CoA dehydrogenase very long chain)
- NFAT5 (nuclear factor of activated T cells 5)
- AHCTF1 (AT-hook containing transcription factor 1)
- SHB (SH2 domain containing adaptor protein B)
- KLHL28 (kelch like family member 28)
- CALU (calumenin)
- ATL2 (atlastin GTPase 2)
- CTBP2 (C-terminal binding protein 2)

Decreased expression (100):
GAPDH CYP1B1 MT2A FN1 ASPH TMSB10 NRG1 FTL B2M HLA-B IFI27 HMGA2 ZC3HAV1 TMEM156 CCNL1 MAP1B TMSB4X S100A6 HSP90AA1 SYT1 SOX4 LOC102724023 ITGA1 IFI6 EXT1
POTEF PTMA VEGFA CALM2 SFTPA2 PARP14 KLHL5 IFI16 PLCB1 DUSP6 SQSTM1 PDE4D IMMP2L ACTG1 NUCKS1 VCL S100A10 EGR1 EIF2AK2 VIM RPS21 RPLP1 S100A9 ITGA2 KCNQ5
ETV1 FTH1 AHI1 TPT1 RPS19 EIF4A1 DCBLD2 IRF2BP2 PGK1 YBX3 IFIH1 SMAD3 PHLDA1 LTBP1 HMGA1 RPS8 NTN4 ARHGAP5 STAT1 PTK2 RPL38 ENO1 ZBTB20 RPS27A RSF1
LY6E CD55 RPL35A IFI44L RANBP17 TIMP1 ANKRD28 TXNIP OSMR RPL28 AEBP2 LDHA HLA-A RPL12 YWHAE NRP1 CBX3 BPTF SEPTIN9 TTC28 ATP2B1 AREG RPS6 SMYD3 DNAH14
